Gene set: LJP005 BT20 3H-GSK-690693-3.33
Species: Homo sapiens
Database: Enrichr library LINCS L1000 Chem Pert
Set type: genes differentially expressed after treatment with a drug or compound
Resource: https://clue.io/

Up-regulated or higher (21):
- APOA1 (apolipoprotein A1)
- ARID4B (AT-rich interaction domain 4B)
- ARID5B (AT-rich interaction domain 5B)
- CDK5R1 (cyclin dependent kinase 5 regulatory subunit 1)
- CDKN1B (cyclin dependent kinase inhibitor 1B)
- CGA (glycoprotein hormones, alpha polypeptide)
- COL11A1 (collagen type XI alpha 1 chain)
- DICER1 (dicer 1, ribonuclease III)
- EPCAM (epithelial cell adhesion molecule)
- FABP4 (fatty acid binding protein 4)
- GATA3 (GATA binding protein 3)
- IDS (iduronate 2-sulfatase)
- KLHL9 (kelch like family member 9)
- KLK5 (kallikrein related peptidase 5)
- MAN2A1 (mannosidase alpha class 2A member 1)
- NTRK2 (neurotrophic receptor tyrosine kinase 2)
- SCGB1D2 (secretoglobin family 1D member 2)
- STK10 (serine/threonine kinase 10)
- TCF4 (transcription factor 4)
- THBS2 (thrombospondin 2)
- WIF1 (Wnt inhibitory factor 1)

Down-regulated or lower (47):
- CXCL1 (C-X-C motif chemokine ligand 1)
- PRKCA (protein kinase C alpha)
- NPTX2 (neuronal pentraxin 2)
- CEBPA (CCAAT enhancer binding protein alpha)
- AGR2 (anterior gradient 2, protein disulphide isomerase family member)
- IGFBP5 (insulin like growth factor binding protein 5)
- MARCKS (myristoylated alanine rich protein kinase C substrate)
- MAT2A (methionine adenosyltransferase 2A)
- ZNF185 (zinc finger protein 185 with LIM domain)
- CIAPIN1 (cytokine induced apoptosis inhibitor 1)
- LOC388796
- NACC2 (NACC family member 2)
- DNAJB1 (DnaJ heat shock protein family (Hsp40) member B1)
- RARRES1 (retinoic acid receptor responder 1)
- GATA2 (GATA binding protein 2)
- TRA2B (transformer 2 beta homolog)
- CEACAM5 (CEA cell adhesion molecule 5)
- IGFBP6 (insulin like growth factor binding protein 6)
- PHLDA2 (pleckstrin homology like domain family A member 2)
- OLFM4 (olfactomedin 4)
- FXYD6 (FXYD domain containing ion transport regulator 6)
- FABP7 (fatty acid binding protein 7)
- KLF4 (KLF transcription factor 4)
- KANK2 (KN motif and ankyrin repeat domains 2)
- EFHD2 (EF-hand domain family member D2)
- CAPG (capping actin protein, gelsolin like)
- PI3 (peptidase inhibitor 3)
- S100P (S100 calcium binding protein P)
- MMP12 (matrix metallopeptidase 12)
- EGR2 (early growth response 2)
- LRRC59 (leucine rich repeat containing 59)
- SLC4A4 (solute carrier family 4 member 4)
- CEACAM7 (CEA cell adhesion molecule 7)
- GPRC5A (G protein-coupled receptor class C group 5 member A)
- PLBD1 (phospholipase B domain containing 1)
- TNFAIP2 (TNF alpha induced protein 2)
- LGALS1 (galectin 1)
- PECAM1 (platelet and endothelial cell adhesion molecule 1)
- FCER1A (Fc epsilon receptor Ia)
- AKR1B10 (aldo-keto reductase family 1 member B10)
- KLF10 (KLF transcription factor 10)
- S100A6 (S100 calcium binding protein A6)
- ID1 (inhibitor of DNA binding 1)
- EFNB2 (ephrin B2)
- E2F2 (E2F transcription factor 2)
- CALML4 (calmodulin like 4)
- OLFML2A (olfactomedin like 2A)
